Mouse Glia-Enriched Genes PMID30811995
Homo sapiens, Enrichr library HDSigDB Human 2021

Study: PMID:30811995
Set type: gene signatures collected for Huntington's disease research
Resource: https://www.hdinhd.org/

Genes (1372):
ABCA1, ABCA7, ABCA8, ABCA9, ABCC3, ABHD14B, ABHD3, ABI3, ABI3BP, ACAA1, ACACA, ACADL, ACP1, ACSF2, ACSL6, ACSS2, ADAM11, ADAM17, ADAM33, ADAMTS1, ADAMTS10, ADAMTS16, ADAMTS4, ADAMTS9, ADAMTSL1,
ADAMTSL4, ADAP2, ADCY1, ADCY2, ADCY6, ADCY7, ADCYAP1R1, ADD3, ADGRA1, ADGRE1, ADGRG1, ADGRG2, ADNP, ADRA1A, ADRA1D, ADRA2A, AEBP1, AGBL4, AGL, AGPAT4, AGT, AIFM3, AK4, AK4P3, AKAP13,
AKAP7, AKNA, AKR1B10, AKR1B15, ALDH1A1, ALDH1L1, ALDH7A1, ALDOC, ALOX12B, ALOX5, ALPK1, ALS2CL, ANG, ANGPTL1, ANK1, ANK2, ANKRD16, ANKRD44, ANLN, ANO4, AOX1, APBA2, APBB1IP, APC, APH1B,
APOD, APPL2, AQP4, ARAP1, ARFGEF2, ARHGAP23, ARHGAP25, ARHGAP30, ARHGAP42, ARHGAP44, ARHGEF1, ARHGEF10, ARHGEF10L, ARHGEF11, ARHGEF19, ARHGEF26, ARHGEF28, ARL4C, ARRDC2, ARSG, ASAH2, ASAP2, ASIC2, ASPA, ASRGL1,
ASTN2, ATF7, ATP13A4, ATP1A2, ATP1B2, ATP2B4, ATP6V0C, ATP8B1, AVPR1A, B2M, B4GALT1, BASP1, BAZ2B, BCAN, BCAS1, BCHE, BCL9, BCO2, BDNF, BEAN1, BEND3, BFSP2, BHLHE22, BHLHE40, BIN1,
BIN2, BLNK, BMP1, BMP2K, BMP3, BMPR1B, BOC, BOD1, BOD1L2, BRINP3, BTBD3, BTG3, C1QA, C1QB, C1QC, C1QL3, C1QTNF1, C3AR1, C5AR2, CA10, CA2, CA8, CABP1, CABYR, CACFD1,
CACNA1D, CACNA1G, CADM1, CADPS, CADPS2, CALHM2, CAMK1, CAMK2D, CAMK2G, CAMK2N2, CAPN3, CARMIL1, CASKIN1, CATSPERZ, CAV2, CBFB, CBLN1, CBLN2, CBS, CC2D2A, CCDC12, CCDC136, CCDC15, CCDC190, CCDC3,
CCK, CCKBR, CCL21, CCN1, CCN2, CCN3, CCN4, CCND1, CCP110, CCR1, CD180, CD247, CD274, CD300C, CD33, CD34, CD38, CD63, CD81, CD84, CDAN1, CDC37L1, CDH2, CDH20, CDH24,
CDK14, CDK18, CDK5RAP2, CEACAM1, CEACAM5, CEACAM6, CEACAM7, CECR2, CENPW, CEP170B, CEP85L, CEP97, CERCAM, CERS2, CFH, CGRRF1, CHD5, CHDH, CHRM2, CHRM3, CHRNA4, CKAP4, CLCC1, CLDN11, CLIC4,
CLMN, CLSTN2, CMTM3, CNIH3, CNOT12, CNP, CNTFR, CNTN2, CNTNAP4, CNTRL, COL11A1, COL11A2, COL12A1, COL19A1, COL24A1, COL5A1, COL6A3, COMMD7, CORO6, CORT, CPEB1, CPLX3, CPNE4, CPNE7, CPNE9,
CPOX, CRACD, CREB5, CRHR1, CRLF3, CROCC, CRYAB, CSF1, CSF1R, CSF3R, CSGALNACT1, CSMD2, CSRP1, CTBP2, CTH, CTPS2, CTSC, CTSF, CTSS, CUEDC1, CUX2, CXXC5, CYB5D2, CYFIP1, CYP20A1,
CYP27A1, CYP4F11, CYP4F12, CYP4F2, CYP4F3, CYP4V2, CYSLTR1, CYTH4, D2HGDH, DAAM1, DAAM2, DACT1, DACT3, DAGLB, DAPP1, DBNDD2, DCLRE1C, DDHD1, DDO, DEPDC5, DEPDC7, DESI1, DGKZ, DHCR24, DHTKD1,
DIP2A, DIPK2A, DISP2, DISP3, DKK3, DKKL1, DLC1, DLEC1, DLGAP1, DMP1, DNAAF9, DNAH11, DNAH5, DNAH7, DNAH9, DNAI1, DNAJB2, DNASE1L2, DNASE2, DNER, DNHD1, DNM2, DOCK1, DOCK10, DOCK5,
DOCK8, DOCK9, DOK5, DOK7, DRC5, DSCAM, DST, DTL, DTX4, DUSP15, DUSP16, DYRK2, DZIP1, EBF1, EBF3, ECHDC1, EDEM1, EDIL3, EFEMP1, EFHD1, EFHD2, EFR3A, EFS, EIF2AK4, EIF3J,
EIF4G3, ELAVL2, ELAVL4, ELF1, ELFN1, ELOVL7, EMX1, EMX2OS, ENPP2, ENTPD5, EPB41L2, EPHA10, EPHA3, EPHB2, EPHB3, EPOP, EPS15, EPS8, ERBB3, ERMN, ERN1, ETNPPL, EVI2A, EXTL1, EYA4,
EZR, F11R, F2RL2, F3, FA2H, FAAH, FADS2, FADS6, FAH, FAM107A, FAM163A, FAM181B, FAM20A, FAM228B, FAM53B, FAM81A, FANCC, FARP1, FAT1, FBXW12, FCER1G, FCGR2A, FCGR2B, FCGR2C, FCRL2,
FES, FEZF2, FGD2, FGD6, FGF1, FGF18, FGF5, FGFR2, FGFR3, FHOD3, FLOT2, FLVCR1, FMN1, FMNL2, FMO5, FNBP1, FOLH1, FOLH1B, FOXN3, FOXRED2, FRMD4A, FRMPD1, FRRS1, FXYD3, FXYD6,
FXYD6P3, FXYD7, FYB1, GAB1, GABBR2, GABRA3, GABRA5, GABRQ, GALC, GALK1, GALM, GALNT16, GALNT5, GALNT9, GANC, GARNL3, GAS1, GATAD2A, GATM, GBGT1, GCA, GCNT1, GCNT4, GCSH, GDF11,
GFAP, GFM2, GFPT2, GFRA1, GFRA2, GJB6, GJC2, GJC3, GK5, GLB1L, GLDC, GLI2, GLUL, GNA12, GNA13, GNAI2, GNAS, GNB1, GNG12, GNG2, GNG4, GNPDA1, GNS, GOLGA7B, GOLM1,
GPC5, GPLD1, GPNMB, GPR26, GPR37, GPR37L1, GPR68, GPR84, GPRC5B, GPRIN1, GRAMD2B, GRAMD4, GRIK1, GRIK4, GRIN3A, GRK2, GRK3, GRM8, GRN, GRP, GSAP, GSTM1, GSTM2, GSTM5, HADH,
HAPLN2, HAPLN4, HBA1, HBA2, HCN1, HDAC1, HEPACAM, HEPH, HERC6, HEXB, HFE, HIPK2, HIVEP1, HIVEP3, HJURP, HK2, HMBOX1, HMGN2, HOMER2, HOPX, HPGD, HPGDS, HPS1, HPS3, HR,
HRH1, HS3ST1, HS3ST2, HSD11B1, HSD17B7, HSDL2, HSPA2, HSPA8, HSPB8, HTR1A, HUNK, HUS1, HYI, ICAM1, ICOSLG, ID2, IDUA, IFI27, IFI27L1, IFI27L2, IFIT2, IFIT3, IFNGR1, IGDCC4, IGFBP2,
IGFBP5, IGFN1, IGHG1, IGHG2, IGHG3, IGHG4, IGHM, IGSF1, IGSF8, IL10RA, IL16, IL17RA, IL17RB, IL1RAP, IL21R, IL33, IL4R, IL6R, IL6ST, ILDR2, IMPG1, IMPG2, INSC, INSIG1, INTS13,
IPCEF1, IQCH, IQCK, IQSEC3, IRAK2, IRS1, ITGA6, ITGAM, ITGB2, ITGB4, ITGB5, ITPKB, ITPR2, KATNAL1, KCNA6, KCNAB3, KCNC1, KCNC2, KCNC4, KCND3, KCNG4, KCNH7, KCNJ16, KCNJ3, KCNJ6,
KCNJ9, KCNK12, KCNK3, KCNK4, KCNMB2, KCNMB4, KCNQ4, KCNT2, KCTD14, KIAA0513, KIAA0930, KIAA1217, KIAA1614, KIAA1958, KIF13A, KIF13B, KIF16B, KIF17, KIF1A, KIF1C, KIF21B, KIF5A, KIRREL2, KLHDC7A, KLHL32,
KNDC1, KRT12, KRT20, L3MBTL1, LAIR1, LAIR2, LAMA2, LAMA3, LAMP1, LAMP2, LAPTM4B, LAPTM5, LAT2, LBH, LCAT, LCP1, LCP2, LFNG, LGALS3BP, LGALS4, LGALS8, LGI3, LGMN, LHFPL2, LHX2,
LIFR, LIMK1, LINC01089, LINC02210-CRHR1, LINGO1, LIPA, LITAF, LIX1, LMF2, LMTK1, LPAR1, LPCAT2, LPCAT3, LRFN2, LRP4, LRP5, LRP8, LRRC2, LSAMP, LSM11, LSP1, LSS, LUC7L2, LUZP2, LY6E,
LY6G6E, LY86, LYN, LYPD6, LYPD6B, LYZ, MACF1, MAF, MAFB, MAG, MAL, MAN2B1, MANBA, MANSC1, MAOB, MAP3K7, MAP4, MAP4K2, MAP4K4, MAPK11, MARCHF8, MAST1, MAST4, MATN2, MBOAT1,
MBP, MCAM, MCMDC2, MDGA1, MEDAG, MEGF10, MERTK, METAP1D, MFN1, MGAT3, MGAT5, MIAT, MICAL1, MICAL2, MICALL1, MID1IP1, MIGA2, MIR100HG, MIR186, MLXIPL, MOB3A, MOB3B, MOBP, MOG, MORC2,
MORN1, MPEG1, MROH1, MSI1, MSI2, MSL3, MSN, MT-TA, MTA3, MTCL2, MTMR10, MTURN, MUC3A, MUC3B, MUC6, MVP, MYH3, MYL4, MYO10, MYO1D, MYO1E, MYO1F, MYO6, MYO7A, MYO9B,
MYORG, MYRF, NAB1, NACC2, NAV2, NAV3, NBAS, NCALD, NCAN, NCAPD2, NCF1, NCF1B, NCF1C, NCKAP1L, NCKAP5, NDE1, NDRG1, NDRG2, NDUFA12, NDUFS5, NEAT1, NEB, NECAB3, NECAP2, NECTIN1,
NECTIN3, NELFB, NEMP2, NEUROD2, NEUROD6, NFASC, NFATC1, NFE2L2, NFE2L3, NFIA, NFIB, NFIX, NFKBIE, NHSL3, NIPA1, NKAIN1, NLRP1, NMI, NOC2L, NOL4L, NOS1AP, NOTCH1, NOTCH2, NPAS3, NPC1,
NPEPL1, NPR3, NPTX1, NPTXR, NR2E1, NR2F1, NR2F2, NR4A2, NRBP2, NRIP3, NRN1, NRP2, NRXN1, NRXN2, NSMF, NSUN7, NTN5, NTNG2, NTSR1, NUAK1, NUDT19, NUDT4, NUF2, NVL, NWD1,
NWD2, NXPH3, OBSL1, ODAD4, OLFM1, OLFML2B, OLFML3, OLIG2, OMA1, OPALIN, OPTN, ORC1, OTUD7B, OXTR, P2RX4, P2RY12, P2RY13, P3H4, PACRGL, PACS2, PACSIN3, PADI2, PAK1, PALM2AKAP2, PAMR1,
PAPPA2, PAQR7, PAQR8, PARP14, PARVA, PAX6, PBXIP1, PCDH15, PCDH20, PCDH7, PCDH8, PCDH9, PCSK6, PDE1A, PDE3B, PDE8A, PDLIM1, PDLIM4, PDZPH1P, PDZRN3, PEX11G, PEX5L, PFKFB4, PHACTR2, PHKA1,
PHKA2, PHKG1, PHLDA3, PHLDB1, PIGV, PIGZ, PIK3CD, PIK3CG, PIP5K1C, PKD1, PKP4, PLA2G4A, PLAAT3, PLAU, PLBD2, PLCB4, PLCH1, PLCL1, PLCXD2, PLD1, PLEKHA7, PLEKHB1, PLEKHG1, PLEKHG3, PLEKHH1,
PLEKHO2, PLIN4, PLLP, PLP1, PLPP3, PLS1, PLXDC2, PLXNA1, PLXNB1, PLXNB2, PLXNB3, PMP22, PNPLA7, PODN, PODXL2, POFUT3, POLQ, POMT1, PON2, POP4, POU2F1, PPARA, PPARG, PPFIBP2, PPM1E,
PPP1R14A, PPP1R26, PPP2R3A, PRC1, PRDM1, PRDM16, PRDM16-DT, PRDM8, PREX1, PRICKLE3, PRKCD, PRKD2, PRKD3, PRODH, PROX1, PRR36, PRR5L, PRSS12, PRSS35, PRUNE2, PSD2, PSG1, PSG3, PSG4, PSG6,
PSG7, PSG8, PSG9, PSMB10, PTCH1, PTER, PTGDS, PTGS1, PTGS2, PTPDC1, PTPN3, PTPRC, PTPRD, PTPRK, PTPRS, PTPRT, PTPRU, PTPRZ1, PTTG1, PTTG2, PTTG3P, PUS7, PVT1, PXN, PYCARD,
PYGB, PYGM, QDPR, QKI, QSOX1, QTMAN, RAB31, RAB3IL1, RAD1, RAI14, RANBP3L, RAPGEF3, RASA3, RASAL3, RASGRF2, RASGRP3, RASL11B, RASSF2, RASSF4, RASSF5, RBM47, RBPJ, RCBTB1, RCOR3, RDX,
REC8, RELL1, RENBP, RFTN2, RFX4, RFX5, RGMA, RGS11, RGS12, RHOG, RIMS1, RIMS3, RINL, RMND1, RNASE4, RNASET2, RNF13, RNF146, RNF152, RNF213, RNF26, RNPS1, ROBO3, ROR1, RORB,
RPL29, RPL34, RPLP1, RPPH1, RPRM, RPS18, RPS6KA1, RRBP1, RSPH10B, RSPH10B2, RSPH3, RSPO2, RSPO3, RSRC1, RTKN2, RTN4R, RTN4RL2, RUNX1, RUNX2, RUSC2, RUSF1, RXFP1, RYR2, S100A10, S1PR1,
S1PR5, SALL1, SALL3, SASH1, SASS6, SATB1, SATB2, SC5D, SCARA3, SCARB2, SCD, SCG3, SCN5A, SCN7A, SCUBE1, SDK1, SDK2, SEL1L3, SELENOP, SELPLG, SEMA4A, SEMA4G, SEMA5A, SEMA6A, SEMA6D,
SENP5, SEPTIN4, SEPTIN8, SEPTIN9, SERINC2, SERPINB8, SERPINI1, SERTM1, SEZ6L, SFSWAP, SFT2D2, SGMS1-AS1, SH2B2, SH3D19, SHANK1, SHISA4, SHISA6, SHISAL1, SHTN1, SIDT1, SIGLEC6, SIPA1L2, SIX4, SLA, SLC12A2,
SLC12A4, SLC13A1, SLC14A1, SLC17A6, SLC17A7, SLC1A2, SLC1A3, SLC1A4, SLC22A4, SLC25A18, SLC25A19, SLC27A1, SLC29A3, SLC30A2, SLC30A3, SLC35D4, SLC35E3, SLC36A1, SLC37A2, SLC38A2, SLC38A6, SLC38A9, SLC39A2, SLC43A2, SLC44A1,
SLC4A10, SLC4A2, SLC4A8, SLC60A1, SLC66A1, SLC6A1, SLC6A11, SLC7A11, SLC7A2, SLC8A1, SLC8B1, SLC9A8, SLC9A9, SLC9D1, SLCO2B1, SLIT1, SLIT2, SLITRK1, SMOC2, SMOX, SMYD1, SNED1, SNHG11, SNRNP35, SNX33,
SOCS2, SORBS3, SOX5, SOX9, SP110, SPACA6, SPARCL1, SPATA31F3, SPATA6, SPECC1, SPEF2, SPG11, SPHKAP, SPI1, SPNS2, SPSB1, SQLE, SRCIN1, SREBF1, SRP9, SRPK3, SRRM4, SSH1, SSH2, SSH3,
SSPN, SSTR3, ST18, ST3GAL6, ST6GAL1, ST8SIA1, ST8SIA5, STAB1, STAC2, STARD13, STARD8, STARD9, STEAP3, STK38, STMN1, STMN2, STON2, STRIP1, STX17, STX1A, STX3, STXBP3, SULF1, SULF2, SWAP70,
SYNJ2, SYNM, SYPL2, SYT13, SYT17, SYT7, SYTL2, TAFA1, TARBP1, TATDN3, TBC1D22A, TBR1, TBXAS1, TCEA2, TCF4, TCIRG1, TCP11L1, TDG, TDRD5, TEAD1, TEDDM2P, TENT5C, TEX261, TEX47, TEX52,
TFCP2L1, TGFB1I1, TGFBI, TGFBR1, TGFBR2, THRSP, TICAM2, TIFAB, TIMP4, TIPE2, TJAP1, TLCD1, TLE3, TLR3, TMBIM1, TMEM106A, TMEM108, TMEM119, TMEM125, TMEM132C, TMEM132D, TMEM141, TMEM144, TMEM151B, TMEM163,
TMEM178A, TMEM178B, TMEM196, TMEM200A, TMEM200C, TMEM215, TMEM229A, TMEM245, TMEM25, TMEM255A, TMEM260, TMEM278, TMEM44, TMEM63A, TMEM98, TMIE, TNFAIP6, TNFAIP8, TNNI1, TNS3, TOM1L2, TOX, TOX2, TP53BP2, TRABD2B,
TRAK2, TRB, TRBC1, TRBC2, TRHDE, TRIB1, TRIL, TRIM36, TRIOBP, TRMT9B, TRPV3, TSHZ3, TSPAN17, TSPAN2, TSPAN33, TTBK2, TTC28, TTC9B, TTLL5, TTYH2, TUBB4A, TULP3, TXNIP, TYMS, TYROBP,
UBXN2A, UGT8, UNC13B, UNC5B, UNC5D, UNC80, UNC93B1, UPK1B, USP49, USP54, UTP14A, UTP14C, VAMP1, VANGL2, VASH2, VAV1, VAV2, VEGFA, VIP, VMAC, VPS52, VPS8, VSIG10L, VSIR, VSNL1,
VWA3A, VWA5A, VWA5B1, VWA5B2, VXN, WASF2, WASF3, WASHC2A, WASHC2C, WDFY2, WHRN, WLS, WNT2B, WNT4, WNT7B, WNT9A, WRN, WSCD1, WWOX, XAF1, XIRP2, XYLT1, YEATS2, ZBTB16, ZBTB47,
ZBTB5, ZBTB7C, ZDHHC22, ZDHHC8, ZEB2, ZFAT, ZFP36L2, ZFPM2, ZIC5, ZMIZ1, ZMYND8, ZNF124, ZNF136, ZNF169, ZNF423, ZNF536, ZNF608, ZNF670, ZNF703, ZNF768, ZNRF2, ZYX
